Silenced gene: SLC25A32
Species: Homo sapiens
Database: CM4AI KOLF21J CRISPRi Gene Perturbation Atlas, Harmonizome

Up-regulated genes (253):
ABHD1, ACOT1, ADAD2, ADGRG1, ALDH2, ANXA1, AP2S1, APOBEC3D, AQP3, ARFGEF1, ARHGAP15, ARIH1, BIRC3, BNIP3, BTBD16, BTN1A1, BTNL2, C11orf87, C18orf63, C2CD4D, C9orf72, CACNA2D4, CAMK2A, CAMK2B, CASP14,
CATIP, CATSPERZ, CBX5, CCDC27, CD226, CDH5, CENPV, CEP72, CES3, CFAP157, CFAP61, CFAP69, CFB, CFHR4, CHRNA1, CHRNA6, CISH, CLDN14, CLRN1, CMPK2, COL15A1, COL24A1, COPS3, COPZ1, CPB1,
CS, CXCL16, DAO, DDX25, DMRT1, DNAAF10, DNAH11, DYNLL1, ECM1, EGFLAM, EPHB3, EPO, ERAP2, FAM177B, FAM209B, FAM221B, FAM86B2, FATE1, FCMR, FIBIN, FLT1, FRMPD1, FXYD7, FZD9, GATA3,
GCGR, GFI1, GJA3, GLYATL1B, GOLGA6B, GPR132, GPR179, GPR62, GPRC5D, GPX6, GRIA4, GSG1, GSTT2B, H2AX, HBA1, HELB, HHAT, HMGB2, HOXD10, HPCAL1, HPX, HSPB2, HTD2, HTR2C, IBSP,
IDUA, IL12B, IL17B, IL23R, IL25, INHA, ISLR, ITK, KCNU1, KISS1, KIZ, KLK4, KMT5C, KRABD3, LMAN1, LMAN2L, LMBRD1, LMCD1, LPA, LY6K, MBTPS1, MCCC1, MCHR1, MEPE, METTL18,
MGAT3, MGAT5, MICB, MINAR2, MLLT3, MPO, MS4A5, MSLN, MSMP, MUC4, MUCL3, MUSTN1, NEFL, NFATC3, NMBR, NMNAT2, NOG, NOTCH2NLB, NPIPA7, NPPA, NR1I3, NR5A2, ODAD3, OPRL1, OR13C3,
OR1C1, OR2Z1, OR5H2, OR8D4, PAGE2B, PARD3, PAX2, PCDHB3, PCDHGA3, PCDHGB4, PCK1, PDE1B, PDK3, PF4V1, PFKFB1, PGA5, PHGR1, PHYHIPL, PLVAP, PON1, POSTN, POTEA, PPP1R2, PRAP1, PRG2,
PRR15L, PSMB6, PSMD9, PSRC1, PTGS1, RAB7B, RASD2, RBM18, RGPD1, RHBDD1, RHEX, RPL21, RSPH1, RSPH4A, RSPH6A, SCGN, SCIMP, SCNN1B, SDHAF3, SDS, SEPTIN12, SERPINA11, SH3TC1, SHC4, SIDT1,
SKA2, SLC12A4, SLC2A2, SLC45A2, SLC46A3, SLC5A11, SLC6A17, SLC9C1, SLITRK6, SOSTDC1, SOX30, SPAG8, SPHKAP, SPOCK2, SRPK1, SSX1, SSX2IP, STPG3, SULT1B1, SYNGAP1, SYT2, TAF3, TBC1D15, TBC1D3B, TBX15,
TCF21, TCHH, TECRL, TGM6, TGM7, THOC2, TLR5, TMEM151A, TMEM235, TMEM255B, TNFRSF14, TNIP3, TNNC1, TPP1, TRIB2, TRIM16, TSLP, TXNL1, TYROBP, VAV1, VCX3A, VNN2, ZAN, ZFAND5, ZFTA,
ZNF529, ZNF662, ZSCAN5B
